# TRIM61

Organism: Homo sapiens
Source: Enrichr library LINCS L1000 CRISPR KO Consensus Sigs
Set type: genes differentially expressed after knockdown, knockout, mutation or overexpression of the named gene
Resource: https://maayanlab.cloud/sigcom-lincs/#/Download

Up-regulated or higher (246):
SORBS2, SNCA, PRAME, MMP9, IL18RAP, INTS1, PLEK, CYBB, KLRB1, COCH, NT5DC2, NKG7, CNP, MT1X, PLOD2, TPST2, ITGAM, CXCL1, VOPP1, ITGA5, REX1BD, MT1F, DCXR, ODC1, ZMIZ2,
CPA3, LTBP3, TFPT, P4HB, TSPAN4, TGFB1, PTX3, ARPC4, TBXA2R, RNASE2, LEFTY1, SORBS3, RAB26, FAM171A1, CRYM, FGR, PLTP, VIM, TMEM231, APMAP, GSDME, CFH, SLC25A11, MTCL1, NME4,
JCHAIN, SPON2, CSF2RB, FAH, MAN2B1, HMGA1, BCL2A1, KDM5D, LCN2, BAZ1B, LRIG1, COL6A2, SPOCK1, SLC6A8, CRELD2, RGS4, PLN, SLC44A4, CYFIP2, PRKCSH, KCND3, NKX3-1, ADAMDEC1, FLNC, FECH,
AZU1, FLOT1, SELENBP1, BIN1, CCL19, FKBP9, GPRASP1, KIAA0930, PF4, EMP3, SLC7A5, MAN1C1, FPR1, CCL5, LGR5, CCDC28B, TMSB15A, SYNGR3, FCGR3B, AP2S1, MME, DIPK1A, EIF1AY, CYBA, HMG20B,
DES, AQP9, EHMT2, TPSB2, TMEM158, TRIM28, GYPC, GBE1, APBA2, COL1A2, MNDA, REG1B, COL6A1, GREM1, BSCL2, GRIA2, QPCT, WNT5A, PCCA, TFF3, SRGN, ELANE, ADAMTS1, RTN3, FASN,
ATP6V0E2, NPRL2, RAB1B, C1R, ZIC1, NNMT, VPS51, HBD, FCER1G, CNN1, TGM2, RCN1, VPS72, CD320, APPBP2, CHD1L, LTBP1, TIMM22, GPC1, PRKACB, TLE5, TSPO, CXCL6, PRKAR2B, PDE4A,
CEACAM5, PRKCA, PHACTR1, MMP1, UROD, QSOX1, MOK, MAP3K5, FGFR3, PCGF2, KAT2B, REG1A, SLC25A1, ARL2, TPSAB1, CLC, BNIP3, GNLY, HAMP, FLOT2, RGS10, FADS2, CDH2, ZNF580, S100A8,
VPS4A, GPM6A, RPS4Y1, PRTN3, PYGB, CST7, ENO2, RAB13, SYNM, GTPBP1, PCM1, JMJD6, TCN1, PRF1, FADS1, DDX3Y, S100A9, PUF60, USP7, SORBS1, MMP12, LPGAT1, CCNF, SPCS3, CUTA,
TRIM2, PCOLCE, EIF5A, CST3, SERPINE2, NTS, TECR, MYBL2, USP9Y, ACTG2, ZBTB18, OLFM4, DNM1, IFT27, CBX7, CLSTN1, BASP1, DLG3, CBS, TPM2, MICAL2, CFD, IL7R, CKAP4, ENTPD6,
SV2A, CD40, SERPINB6, ABCC4, DEGS1, BCL11A, WFDC1, GDF15, LCK, MMP3, GJA1, CD2, SUCLG2, PRR16, BAMBI, PFN2, ARHGAP1, LAPTM5, SLC38A10, GALNT7, SPARC

Down-regulated or lower (242):
ABAT ABHD3 ACTA2 ACTR10 ADAM10 ADGRF5 ADGRG2 ADIRF AFF4 AHR AK4 AKR1B10 AKR1C3 ANXA3 AREG ARHGDIB ARHGEF3 ARMCX3 ASAP1 ASS1 ATAD2 ATF3 ATG5 ATP6V1C1 ATP6V1G1
BCAR3 CADM1 CAPRIN1 CAV1 CAV2 CCN1 CCN2 CCNC CCNG2 CD34 CD55 CD93 CDH1 CDH3 CDS1 CEACAM1 CGRRF1 CKLF CKS2 CLDN4 CLIC5 COL11A1 COMMD10 CRABP2 CREB1
CRK CRYAB CRYZ CTNND1 CTTN CX3CL1 CXCL10 DAAM1 DAPK1 DCPH1 DENND1B DHRS2 DKK1 DLST DMAC2L DUSP5 EFHD1 EGR1 EGR2 EIF5 ELF1 ELL2 EMC2 EMCN EML4
EMP1 ENPP1 ENPP2 EPAS1 EPCAM EXOC5 EZR F2RL1 FABP4 FABP5 FADD FBXL12 FGFR1 FOLR1 FRS2 FZD6 GAB2 GALNT3 GATM GBP2 GCH1 GDPD3 GNA13 GPC3 GPX3
HACD3 HMBOX1 HMOX1 HNMT HOXA5 HSP90AA1 HSPA1A HSPA4L HSPB8 HSPD1 ID1 ID2 ID3 ID4 IFI27 IFI44L IGF2BP3 IL18 IL6ST ITGA6 JAK1 KIF14 KLF6 KLHL41 KLK10
KLK5 KLK6 KRT14 KRT17 KRT19 KRT7 LAMA3 LAPTM4A LEPROT LGALS3 LIMA1 LPAR6 LYPLA1 LYRM2 MALL MED21 MEX3D MGP MLLT10 MPZL2 MRPL13 MRPS28 MXRA5 MYOF NCK1
NFATC3 NFKBIA NLRP2 NPR3 OLFML2A ORMDL2 PEG10 PEG3 PELI1 PEX3 PHACTR2 PKP2 PLAU PLK2 PLS1 PMAIP1 POLR2K PPP2CB PRNP PSMA3 PTGER4 PTN PTPN13 PTTG1IP RAB11FIP1
RAB1A RAB4A RAB9A RABGGTB RAD23B RANBP9 RASA4 RBM47 RBMS1 RBP4 RCBTB2 RDX RGCC RHOBTB3 RPS6KA3 RRAGC S100A2 SC5D SCAF11 SCGB1D2 SCGB2A2 SCNN1A SERPINA3 SERPINA5 SERPINB5
SFRP4 SGPP1 SIRT3 SIX1 SKAP2 SLC38A1 SLC39A6 SLPI SOX4 SPATS2L SPRY1 SPTSSA TACSTD2 TANK TCF7L2 TENT5A TGFBR2 THBS4 TIMP3 TM4SF1 TMEM135 TMEM70 TMOD3 TNFSF10 TPD52L1
TRAM1 TRMT11 TSC22D1 TSPAN13 TTN TXN UFM1 UTRN VAMP8 VPS28 YES1 YIPF5 YIPF6 ZBED2 ZBTB35 ZMAT3 ZNF165
